Gene list: BRD-K01896723_2-morpholino-N-((5-nitro-1H-benzo[d]imidazol-2-yl)methyl)-9-(thiophen-3-yl)-9H-purin-6-amine_MCF7_24.0_h_10.0_um
Species: Homo sapiens
Database: Harmonizome dataset LINCS L1000 CMAP Signatures of Differentially Expressed Genes for Small Molecules
Set type: small molecule perturbation
Association: gene-small molecule associations by differential expression of gene following small molecule perturbation
Measurement: gene expression by L1000 assay

Increased expression (108):
- PRKACB (protein kinase cAMP-activated catalytic subunit beta)
- ANXA1 (annexin A1)
- VCAN (versican)
- PLAU (plasminogen activator, urokinase)
- CLEC2B (C-type lectin domain family 2 member B)
- DPYSL3 (dihydropyrimidinase like 3)
- NELL2 (neural EGFL like 2)
- RCBTB2 (RCC1 and BTB domain containing protein 2)
- CD9 (CD9 molecule)
- ACP3 (acid phosphatase 3)
- AAMDC (adipogenesis associated Mth938 domain containing)
- RGS5 (regulator of G protein signaling 5)
- ID4 (inhibitor of DNA binding 4)
- SERPINB2 (serpin family B member 2)
- S100A9 (S100 calcium binding protein A9)
- TMEM158 (transmembrane protein 158)
- ANGPTL2 (angiopoietin like 2)
- MX1 (MX dynamin like GTPase 1)
- HLA-B (major histocompatibility complex, class I, B)
- NR4A2 (nuclear receptor subfamily 4 group A member 2)
- HCAR3 (hydroxycarboxylic acid receptor 3)
- PLVAP (plasmalemma vesicle associated protein)
- IFITM3 (interferon induced transmembrane protein 3)
- ARL4C (ARF like GTPase 4C)
- CLC (Charcot-Leyden crystal galectin)
- JCAD (junctional cadherin 5 associated)
- SMC1A (structural maintenance of chromosomes 1A)
- EMP1 (epithelial membrane protein 1)
- CCN2 (cellular communication network factor 2)
- COL11A1 (collagen type XI alpha 1 chain)
- ALDH1A3 (aldehyde dehydrogenase 1 family member A3)
- IER3 (immediate early response 3)
- NRGN (neurogranin)
- FHOD3 (formin homology 2 domain containing 3)
- ID1 (inhibitor of DNA binding 1)
- H2AC6 (H2A clustered histone 6)
- ADD3 (adducin 3)
- LEF1 (lymphoid enhancer binding factor 1)
- PHLDA1 (pleckstrin homology like domain family A member 1)
- NREP (neuronal regeneration related protein)
- PDGFC (platelet derived growth factor C)
- MAN1A1 (mannosidase alpha class 1A member 1)
- STC1 (stanniocalcin 1)
- CAPN2 (calpain 2)
- SLCO3A1 (solute carrier organic anion transporter family member 3A1)
- EPAS1 (endothelial PAS domain protein 1)
- NQO2 (N-ribosyldihydronicotinamide:quinone dehydrogenase 2)
- MXI1 (MAX interactor 1, dimerization protein)
- CAV1 (caveolin 1)
- COLEC12 (collectin subfamily member 12)
- OLFM4 (olfactomedin 4)
- BTG3 (BTG anti-proliferation factor 3)
- FST (follistatin)
- ECM1 (extracellular matrix protein 1)
- ALDH5A1 (aldehyde dehydrogenase 5 family member A1)
- FABP4 (fatty acid binding protein 4)
- RGCC (regulator of cell cycle)
- NDRG1 (N-myc downstream regulated 1)
- MAGEA6 (MAGE family member A6)
- GADD45A (growth arrest and DNA damage inducible alpha)
- IFITM1 (interferon induced transmembrane protein 1)
- FHL1 (four and a half LIM domains 1)
- NIBAN1 (niban apoptosis regulator 1)
- ORM1 (orosomucoid 1)
- H1-2 (H1.2 linker histone, cluster member)
- ZDHHC11 (zDHHC palmitoyltransferase 11)
- COL1A2 (collagen type I alpha 2 chain)
- PAK1 (p21 (RAC1) activated kinase 1)
- ABCA1 (ATP binding cassette subfamily A member 1)
- XIST (X inactive specific transcript)
- COL10A1 (collagen type X alpha 1 chain)
- ZFPM2 (zinc finger protein, FOG family member 2)
- VTCN1 (V-set domain containing T cell activation inhibitor 1)
- PDIA3 (protein disulfide isomerase family A member 3)
- MMP9 (matrix metallopeptidase 9)
- SULF1 (sulfatase 1)
- 1060P11.3
- PCSK1 (proprotein convertase subtilisin/kexin type 1)
- ESR2 (estrogen receptor 2)
- COL5A2 (collagen type V alpha 2 chain)
- SDC2 (syndecan 2)
- CD93 (CD93 molecule)
- CADM1 (cell adhesion molecule 1)
- CTSB (cathepsin B)
- ETS2 (ETS proto-oncogene 2, transcription factor)
- MSN (moesin)
- MEIS2 (Meis homeobox 2)
- CASP10 (caspase 10)
- GREM1 (gremlin 1, DAN family BMP antagonist)
- TPP1 (tripeptidyl peptidase 1)
- COL4A5 (collagen type IV alpha 5 chain)
- MN1 (MN1 proto-oncogene, transcriptional regulator)
- DKK3 (dickkopf Wnt signaling pathway inhibitor 3)
- G0S2 (G0/G1 switch 2)
- GPNMB (glycoprotein nmb)
- PTGS1 (prostaglandin-endoperoxide synthase 1)
- SPARC (secreted protein acidic and cysteine rich)
- MDFIC (MyoD family inhibitor domain containing)
- SOCS2 (suppressor of cytokine signaling 2)
- CXADR (CXADR cell adhesion molecule)
- PCK1 (phosphoenolpyruvate carboxykinase 1)
- PRKAR2B (protein kinase cAMP-dependent type II regulatory subunit beta)
- TKTL1 (transketolase like 1)
- MAGEA3 (MAGE family member A3)
- CFB (complement factor B)
- CCL20 (C-C motif chemokine ligand 20)
- PCP4 (Purkinje cell protein 4)
- IGFBP7 (insulin like growth factor binding protein 7)

Decreased expression (175):
ABCF3, ADNP, AGR2, AKR1C3, ALDH1A1, AMD1, APEX1, APPBP2, ARL6IP1, ARMCX6, ATMIN, ATP1B1, AURKA, BAG3, BAG5, BAMBI, BASP1, BCAS3, BTBD3, C1orf174, CA12, CANT1, CCNA2, CCNF, CD58,
CD59, CDC20, CDC25A, CDC25B, CDC42EP4, CDCA4, CEBPA, CENPA, CHERP, CHPT1, COIL, CRK, CSTF1, CYP1B1, DBF4, DCPH1, DDX39A, DDX3Y, DKK1, DLGAP5, DNAJB1, EED, EEF1D, EIF4B, EIF4E,
EPS8, ERBB2, EXOSC4, FA2H, FABP7, FOXJ3, FOXO3, GABPB1, GABRP, GATA3, GCH1, GDI2, GLOD4, GRWD1, HOXC6, HSPA14, HSPA4L, HSPA8, HSPH1, IDI1, IGF1R, IGFBP4, IMP3, ISG20L2, IST1,
JMJD6, JPT1, KIF2C, KPNA2, KRT7, KYNU, LTF, MAPK6, MARCKS, ME1, MED13, MED6, MLPH, MREG, MRFAP1L1, MRPS30, MTMR4, MYBPC1, NCOA3, NET1, NFIB, NGDN, NNMT, NOAZFP, NOL11,
NPY1R, NR2F2, NRIP1, NUP62, NUP85, OPN3, OXA1L, OXTR, PARP2, PATZ1, PCNA, PDS5B, PHF20, PIK3R1, PLAC8, PLK1, PLK4, PPFIBP2, PPM1D, PROM1, PRPF4, PSMC6, PTRH2, PUF60, RAD9A,
RAE1, RARRES1, RBM14, RBM15, RCHY1, REV3L, RNMT, RNPS1, RPL36AL, RPP25, RPS11, SCAF8, SETD5, SFPQ, SHLD2, SLC19A2, SLC6A14, SMG8, SMPDL3A, SPDEF, SUV39H1, SYNCRIP, TBP, TBX2, TCN1,
TFAM, TFAP2B, TFAP2C, TFF1, TIMM9, TLE1, TMPO, TNFRSF10B, TSC22D2, TSKU, TSPYL5, TUBD1, TXLNA, TXNDC9, UBE2S, UBL3, USP1, USP22, USP7, UTP3, XBP1, YTHDF1, YTHDF2, ZDHHC7, ZMYM2
